# CPC002 HA1E 6H-flufenamic acid-10.0

Organism: Homo sapiens
Source: Enrichr library LINCS L1000 Chem Pert
Set type: genes differentially expressed after treatment with a drug or compound
Resource: https://clue.io/

Up-regulated or higher (98):
ABCA6, ABI2, ACTL7A, ALG12, ALOX5AP, APMAP, APOBEC3G, ARID4B, ATXN1, BCKDHB, BRD3OS, CAPG, CCL5, CD163, CDC14B, CEP76, CNPY3, CTSL, DKFZP434A062, DNAI2, DTX2, ECPAS, EHMT1, ENDOU, ENPP1,
ERG, ETS1, GAPDH, GMFB, GOLGA2, HLA-DRA, HMGA2, HTR3A, HTR5A, HUNK, HUS1, IDUA, IFNW1, IGHM, IL16, IL27RA, IPO9, IQSEC3, ITGA4, ITGB8, KARS1, KAZALD1, KBTBD11, KCND3, KCNK5,
KIAA0319, KIAA0319L, KLHL22, KLHL9, L1CAM, MAP2K2, MARS1, MEIS3P1, MLEC, MPZL1, MTMR7, MYCBP2, NBR1, NCR3, NPAS2, NPDC1, NPEPL1, NPRL3, NPTN, NR4A2, NRIP3, NRXN2, OGT, OSBPL7, PKLR,
PLEKHH3, PNLIPRP2, PPP1R13L, PPP2R5D, PRPF18, PSG1, PTMA, RARB, REEP4, RNF19A, RPA1, SOS2, TANC2, TAPBPL, TBC1D1, TCF3, TCP11L1, TJAP1, TRAM2, TXNRD1, UGDH, YIPF1, ZNF329

Down-regulated or lower (54):
DOP1A, ETV5, FAS, DR1, CASK, CTBS, UBE3B, SPAG7, CALR, CLDN7, CAPRIN1, CLTA, EPS15, DYNLL1, ARID5B, MKNK1, DLG3, BUB1, HCG4B, ARMCX6, ZNF79, DOCK6, IKBKB, CHPF2, HADH,
CPS1-IT1, GM2A, CEP83, CIZ1, EPCAM, NTRK2, SUGCT, ATP5PO, HDHD5, GABRA4, AKR1C1, KIF14, EPB41L1, BRD3, BCL7A, CSNK1A1, EEF1D, BABAM2, API5, CGRRF1, ARHGAP4, TNFRSF4, COL4A3, ARPP19, DNAJC22,
APIP, GOLGA1, EPHA7, CLTCL1
